Organism: Mus musculus
Source: Enrichr library TF Perturbations Followed by Expression
Set type: genes differentially expressed after knockdown, knockout, mutation or overexpression of the named gene
Resource: http://www.ncbi.nlm.nih.gov/geo/

Up-regulated or higher (214):
Abhd1, Ccr9, Adam23, Adck1, Adgrg2, Adgrg5, Adipoq, Agr2, Aif1, Alkal1, Alox15, Alpl, Ankrd55, Ap5m1, Apod, Arhgap40, Aspn, Atp10d, Atp13a4, Atp6v0e2, Atp8b1, B3galt2, Baiap2l1, Bckdhb, Bdkrb1,
Bdkrb2, Bhlha15, Bmp4, C1qb, C3ar1, C6, Ccdc85a, Ccl11, Ccl28, Ccl8, Ccr1, Ccr8, Cd200r1, Cd3g, Cd4, Cd79a, Cd86, Cfd, Chl1, Chrdl1, Chst2, Cidec, CLCA3P, CLCA4, Cldn1,
Clec10a, Clec9a, Clmp, Clstn2, CMAHP, Ccr4, Ctse, Cuedc1, Cxcl13, Cpn1, Cyp1a1, Cyp2e1, Cyp7b1, Cytl1, Dbp, Derl3, Dnah8, Dnase1l3, Ecm2, Edil3, Elovl6, Fabp4, Fam3d, Fbp1, Fbp2,
Flt3, Folr2, Gatm, Gbp4, Gbp6, Gcsam, Gfra2, Gp2, Gpr171, Gpr33, Gpr82, Grem2, Guca1a, Gzma, H2ac4, Haus2, Havcr1, Hexd, Hhip, Hs6st3, Icos, Ifi211, Ifi44, Ifi44l, Igf1,
Ighg3, Ighm, Igkc, Igkj1, Il12rb2, Il1a, Il1rl1, Il2ra, Il2rb, Il33, Il4i1, Impdh2, Inpp4b, Irf4, Isg15, Itgae, Itih4, Jchain, Kcnj8, Klhl4, Klk1, Klk13, Klrk1, Kmo, Krt5,
Lacc1, Lgi2, Lin9, Ltf, Lum, Ly86, Ly96, Mboat2, Mcub, Mest, Mir568, Mmrn1, Mpzl2, Ms4a1, Ms4a7, Muc5ac, Muc5b, Mustn1, Mx2, Myh7, Mzb1, Napb, Ncr1, Nnat, Nppa,
Nrcam, Ocel1, Ociad2, Orm1, Orm2, P2ry10, P2ry14, P4ha3, Pamr1, Pcdhb9, Pdcd4, Pde4d, Pi16, Pianp, Pigr, Pm20d1, Pou2af1, Ppwd1, Prelid2, Prxl2a, Ptpn4, Reg3g, Retn, Rny1, SAA3P,
Saa4, Scgb3a1, Scimp, Septin3, Serpinb12, Sfrp1, Sfrp2, Slamf6, Slc28a3, Smpx, Snca, Snord37, Snord53, Snord58b, Spib, St8sia4, Steap4, Stil, Sv2c, Sycp1, Sycp3, Tc2n, Tecrl, Tex26, Tff2,
Tifab, Timp1, Tmod4, Tnfrsf10b, Tnfrsf17, Tnfrsf21, Tnip3, Tspan6, Uprt, Veph1, Vsnl1, Wfdc12, Xcr1, Zdhhc2

Down-regulated or lower (95):
Spag11b Tmeff2 Cd300lg Krtap5-4 Agr3 Vwf Sctr TAAR3P Gdpd2 Rpl26 Gpnmb Col4a6 Rab6b Il36g Inhbb Fas Fabp7 Glp1r Unc5a Fn1 Hdac9 Asah1 Slc6a2 Gpc2 Pttg1
Clec4e Cyp26b1 Myo15b Htr2a Adam12 Cd300e Apoc4 Fmo3 Fos Serpinb10 Myrip Mir150 Treml4 Meox2 Rpl22 Vegfc Mir301b B3gnt3 Trem1 GMCL2 Lcn8 Sox11 Cnga2 Cd244a Tbata
Tubb1 Trav12-2 Rspo3 Nxpe2 Crnde Rpl10l Plat Plcxd3 ADGRE4P Azgp1 Snora73b Ang A2m Ppp1r3e Prmt8 Krtap5-3 Gria1 Gp9 Smpdl3b Nptx1 Snord118 Gzmk Asprv1 Alox12 Il1r2
Ppbp Drc12 Adamdec1 Nxpe4 Cd300ld Ccbe1 Cntn1 Apoc2 Map3k6 Krtap10-4 Tcf21 Itga9 Chst4 Zbtb16 S100a8 Tcea3 Rbp1 Lpar2 Krtap20-2 S100a9

Gene list: FOSL1 KO MOUSE GSE43695 CREEDSID GENE 2299
Study: GSE43695
